BRD-K28578425_-666_MCF7_6.0_h_10.0_um
Homo sapiens, Harmonizome dataset LINCS L1000 CMAP Signatures of Differentially Expressed Genes for Small Molecules

Set type: small molecule perturbation
Association: gene-small molecule associations by differential expression of gene following small molecule perturbation
Measurement: gene expression by L1000 assay

Increased expression (43):
- 1060P11.3
- ARL4C (ARF like GTPase 4C)
- AZGP1 (alpha-2-glycoprotein 1, zinc-binding)
- BEX4 (brain expressed X-linked 4)
- BGN (biglycan)
- BMP4 (bone morphogenetic protein 4)
- CADM1 (cell adhesion molecule 1)
- CALML3 (calmodulin like 3)
- CD44 (CD44 molecule (IN blood group))
- CD48 (CD48 molecule)
- CHAC1 (ChaC glutathione specific gamma-glutamylcyclotransferase 1)
- CHI3L1 (chitinase 3 like 1)
- CLC (Charcot-Leyden crystal galectin)
- COL11A1 (collagen type XI alpha 1 chain)
- COL1A2 (collagen type I alpha 2 chain)
- CPA3 (carboxypeptidase A3)
- CRABP2 (cellular retinoic acid binding protein 2)
- DPP4 (dipeptidyl peptidase 4)
- FST (follistatin)
- GJA1 (gap junction protein alpha 1)
- IFNAR1 (interferon alpha and beta receptor subunit 1)
- KRT23 (keratin 23)
- LPAR6 (lysophosphatidic acid receptor 6)
- MMP13 (matrix metallopeptidase 13)
- PEG10 (paternally expressed 10)
- POSTN (periostin)
- PPBP (pro-platelet basic protein)
- PTN (pleiotrophin)
- RAPGEF5 (Rap guanine nucleotide exchange factor 5)
- RGCC (regulator of cell cycle)
- RGS16 (regulator of G protein signaling 16)
- ROBO1 (roundabout guidance receptor 1)
- S100A1 (S100 calcium binding protein A1)
- SCGB1D2 (secretoglobin family 1D member 2)
- SDC2 (syndecan 2)
- SNX7 (sorting nexin 7)
- SULF1 (sulfatase 1)
- THBS2 (thrombospondin 2)
- TRD (T cell receptor delta locus)
- TRDV3 (T cell receptor delta variable 3)
- TWIST1 (twist family bHLH transcription factor 1)
- VTCN1 (V-set domain containing T cell activation inhibitor 1)
- XIST (X inactive specific transcript)

Decreased expression (39):
ABHD2, ADAMTS1, AGR2, AKAP7, APOD, ARPP19, BASP1, CRISPLD2, CXCL12, CYBA, CYP1B1, DDX3Y, EIF1AY, GALNT12, GSN, HOXC6, IGFBP4, ITM2A, KANK2, MAP4, MARCKSL1, NEFL, NETO2, NFIB, NR2F2,
PIN1, PLAGL1, SLC22A5, SLC27A2, SOX4, SRPX, STOM, TFF1, TFPI, TGFBR2, TGM2, TJP2, TSPAN13, UGCG
